# EX527

Organism: Homo sapiens
Source: PTMsigDB
Category: sites that change under a drug in P100 assays

Proteins with sites that go up (45):
- ARHGEF17 (Rho guanine nucleotide exchange factor 17): S546 up
- GRB10 (growth factor receptor bound protein 10): S418 up
- SRRM2 (serine/arginine repetitive matrix 2): S295 up; S297 up
- SCAF11 (SR-related CTD associated factor 11): S796 up
- RBM15 (RNA binding motif protein 15): S765 up
- SSRP1 (structure specific recognition protein 1): S659 up
- CBX3 (chromobox 3): S176 up
- RPLP1 (ribosomal protein lateral stalk subunit P1): S104 up
- ASF1B (anti-silencing function 1B histone chaperone): S198 up
- ZNF638 (zinc finger protein 638): S605 up
- A9Z1X7: S778 up
- PKN2 (protein kinase N2): S302 up
- CENPC (centromere protein C): S73 up
- TP53BP1 (tumor protein p53 binding protein 1): T1672 up
- STK10 (serine/threonine kinase 10): T952 up
- WBP11 (WW domain binding protein 11): S237 up
- PABIR2 (PABIR family member 2): S119 up
- GPS1 (G protein pathway suppressor 1): S474 up
- DSN1 (DSN1 component of MIS12 kinetochore complex): S58 up
- IRF2BP2 (interferon regulatory factor 2 binding protein 2): S240 up
- SLC9A1 (solute carrier family 9 member A1): S693 up
- EDC4 (enhancer of mRNA decapping 4): S729 up
- DNTTIP1 (deoxynucleotidyltransferase terminal interacting protein 1): S161 up
- SMG7 (SMG7 nonsense mediated mRNA decay factor): S781 up
- EIF2AK2 (eukaryotic translation initiation factor 2 alpha kinase 2): S83 up
- LAD1 (ladinin 1): S272 up
- NCOA3 (nuclear receptor coactivator 3): S857 up
- RSL1D1 (ribosomal L1 domain containing 1): S361 up
- DIP2A (DIP2 acetate--CoA ligase A): S94 up
- AHDC1 (AT-hook DNA binding motif containing 1): S846 up; S849 up
- THRAP3 (thyroid hormone receptor associated protein 3): S248 up
- GLI2 (GLI family zinc finger 2): S970 up
- MCM2 (minichromosome maintenance complex component 2): S13 up
- TIMELESS (timeless circadian regulator): S1173 up
- HMGA1 (high mobility group AT-hook 1): S44 up; S9 up
- RALGPS2 (Ral GEF with PH domain and SH3 binding motif 2): S308 up
- EPB41L5 (erythrocyte membrane protein band 4.1 like 5): S348 up
- CNOT12 (CCR4-NOT transcription complex subunit 12): S672 up
- UIMC1 (ubiquitin interaction motif containing 1): S653 up
- TACC2 (transforming acidic coiled-coil containing protein 2): S2317 up
- PCM1 (pericentriolar material 1): S93 up
- LMNB1 (lamin B1): S23 up; S393 up
- RRM2 (ribonucleotide reductase regulatory subunit M2): S20 up
- SIPA1L1 (signal induced proliferation associated 1 like 1): S1127 up
- CARHSP1 (calcium regulated heat stable protein 1): S30 up

Proteins with sites that go down (84):
- URI1 (URI1 prefoldin like chaperone): S372 down
- LRRFIP2 (LRR binding FLII interacting protein 2): S328 down
- ACLY (ATP citrate lyase): S455 down
- PPIG (peptidylprolyl isomerase G): T358 down
- MPRIP (myosin phosphatase Rho interacting protein): S993 down
- ITGB4 (integrin subunit beta 4): S1518 down; T1530 down
- EDC3 (enhancer of mRNA decapping 3): S161 down
- WDR43 (WD repeat domain 43): S77 down
- SH3GL1 (SH3 domain containing GRB2 like 1, endophilin A2): S288 down
- OSBPL7 (oxysterol binding protein like 7): S272 down
- CDC42EP4 (CDC42 effector protein 4): S292 down
- CSPP1 (centrosome and spindle pole associated protein 1): S459 down
- EIF4ENIF1 (eukaryotic translation initiation factor 4E nuclear import factor 1): S670 down
- SSH3 (slingshot protein phosphatase 3): S37 down
- SHB (SH2 domain containing adaptor protein B): Y268 down
- RBM27 (RNA binding motif protein 27): S120 down
- BRIP1 (BRCA1 interacting DNA helicase 1): S1237 down
- PRKCA (protein kinase C alpha): S226 down
- IRS2 (insulin receptor substrate 2): S608 down
- RANBP10 (RAN binding protein 10): S386 down
- DBNL (drebrin like): S269 down
- BAIAP2L1 (BAR/IMD domain containing adaptor protein 2 like 1): S331 down
- PDCD4 (programmed cell death 4): S457 down
- PLEC (plectin): T4030 down
- EXPH5 (exophilin 5): S1821 down
- BAD (BCL2 associated agonist of cell death): S99 down
- METTL14 (methyltransferase 14, N6-adenosine-methyltransferase non-catalytic subunit): S399 down
- RBM26 (RNA binding motif protein 26): S127 down
- PPP1R12A (protein phosphatase 1 regulatory subunit 12A): S445 down
- GNL3L (G protein nucleolar 3 like): S465 down
- PIMREG (PICALM interacting mitotic regulator): S129 down
- TP53I11 (tumor protein p53 inducible protein 11): S14 down
- PDS5B (PDS5 cohesin associated factor B): S1257 down
- NUP153 (nucleoporin 153): T699 down
- H1-3 (H1.3 linker histone, cluster member): T147 down; T18 down
- TOB2 (transducer of ERBB2, 2): S222 down
- PEA15 (proliferation and apoptosis adaptor protein 15): S116 down
- MAP4 (microtubule associated protein 4): S1073 down; S941 down
- STMN1 (stathmin 1): S16 down
- ZFC3H1 (zinc finger C3H1-type containing): S949 down
- DDX21 (DExD-box helicase 21): S71 down
- SETD2 (SET domain containing 2, histone lysine methyltransferase): T2056 down
- CPD (carboxypeptidase D): T1370 down
- DKC1 (dyskerin pseudouridine synthase 1): S494 down
- PI4KB (phosphatidylinositol 4-kinase beta): S428 down
- RPS6KA6 (ribosomal protein S6 kinase A6): S232 down
- DLG5 (discs large MAGUK scaffold protein 5): S1021 down
- EIF4G3 (eukaryotic translation initiation factor 4 gamma 3): S1156 down
- CDK1 (cyclin dependent kinase 1): Y15 down
- CLASP1 (cytoplasmic linker associated protein 1): S1196 down
- NOLC1 (nucleolar and coiled-body phosphoprotein 1): S643 down
- NFRKB (nuclear factor related to kappaB binding protein): S298 down
- NUCLEOLIN (nucleolin multifunctional protein): T121 down; T76 down
- FMNL2 (formin like 2): S171 down
- MGMT (O-6-methylguanine-DNA methyltransferase): S201 down
- ANAPC1 (anaphase promoting complex subunit 1): S688 down
- RFC1 (replication factor C subunit 1): T506 down
- PRAG1 (PEAK1 related, kinase-activating pseudokinase 1): S696 down
- HNRNPA3 (heterogeneous nuclear ribonucleoprotein A3): S14 down
- GPATCH8 (G-patch domain containing 8): S740 down
- REEP4 (receptor accessory protein 4): S152 down
- SLK (STE20 like kinase): S779 down
- CLASP2 (cytoplasmic linker associated protein 2): S370 down
- MAP7D3 (MAP7 domain containing 3): S185 down
- ZMYND8 (zinc finger MYND-type containing 8): S682 down
- P12763: S323 down
- ABI1 (abl interactor 1): S183 down; S225 down
- SRRM1 (serine and arginine repetitive matrix 1): S874 down
- LMNA (lamin A/C): S423 down; S22 down
- REEP3 (receptor accessory protein 3): S150 down
- ADD1 (adducin 1): S726 down
- DSTN (destrin, actin depolymerizing factor): S3 down
- LMO7 (LIM domain 7): S1510 down
- PTPN14 (protein tyrosine phosphatase non-receptor type 14): S642 down
- WIZ (WIZ zinc finger): S1106 down
- SIN3A (SIN3 transcription regulator family member A): S860 down
- RPS6KA3 (ribosomal protein S6 kinase A3): S227 down
- SEPTIN9 (septin 9): S23 down; S30 down
- HDGFL2 (HDGF like 2): S454 down
- ZC3H18 (zinc finger CCCH-type containing 18): S487 down
- TBC1D4 (TBC1 domain family member 4): S341 down
- ADD3 (adducin 3): S693 down
- DOCK7 (dedicator of cytokinesis 7): S929 down; S1438 down
- TMPO (thymopoietin): T208 down

Proteins with sites that go both ways (3):
- AFDN (afadin, adherens junction formation factor): S1173 up; T1330 down
- AHNAK (AHNAK nucleoprotein): T4766 up; S135 down; S5448 down
- MARCKS (myristoylated alanine rich protein kinase C substrate): T150 down; S170 up
